Organism: Homo sapiens
Source: Enrichr library LINCS L1000 Chem Pert
Set type: genes differentially expressed after treatment with a drug or compound
Resource: https://clue.io/

Up-regulated or higher (150):
KCNA5, OGT, TANK, SLC38A6, CLN8, XK, AK2, BIRC5, DNAH9, P3H2, SPPL2B, PTMA, HNRNPH2, HNF4G, MVB12B, HNF4A, ZNF287, GAS8-AS1, ADAM20, SIKE1, SOX11, CEP57, CAPZA2, NUDT7, CCHCR1,
CHD5, RPL18, SRGN, UTP25, ZNF365, ESR1, PLSCR2, CDH4, RFPL2, BTBD3, PAX4, MAP2K2, SRC, DICER1, CAPN10, GP2, SPINK2, HIGD1B, C5, GAR1, SLC38A7, CMAS, SLC22A1, CDC27, SOD2,
CCNC, GLO1, NCR3, IPPK, TBC1D1, AAGAB, ATP5F1E, KIF18B, DYNC1LI2, CEP76, PLA2G2E, CDC45, NQO2, SLC3A2, PPIG, POP5, PYROXD1, G6PC2, PLXDC1, ACTL6B, CLDN7, POLR3F, PLXNA1, CA14, RPAIN,
SERPINB3, PRX, ALDH18A1, CROCCP3, SLC30A10, NBR1, PLP1, TRIM13, AP2S1, KLHL27, ARHGDIA, KIF5C, MAU2, BBS4, RIMS2, KRT10, CDC40, HEBP1, PLSCR4, CPD, IPO7, TFDP2, ARHGAP28, LBR, CD86,
LDLRAP1, SQLE, CEP85, BAHD1, EMC7, CYSLTR2, SLC29A1, PLS3, RGS5, NR3C1, PLXNB1, CHRM3, CLN5, PKLR, MNAT1, ERC2, DNAI2, ATP2C1, CDK10, GDI2, ERBB3, FGF14, KCNA2, FAM13B, PLXNB2,
RPL31, MEIS3P1, RNASEH2A, RFX1, RAB27A, PHKB, ARFRP1, ECEL1, CCDC81, MT1G, BMP7, PLCB3, KAZALD1, SSTR3, MTMR7, FAM149B1, PTK2B, GARRE1, FUT9, LAX1, EDA, ASXL2, PLCE1, AP1M2, PODXL

Down-regulated or lower (65):
- ABHD5 (abhydrolase domain containing 5, lysophosphatidic acid acyltransferase)
- ACSL1 (acyl-CoA synthetase long chain family member 1)
- AGPAT1 (1-acylglycerol-3-phosphate O-acyltransferase 1)
- AHCYL2 (adenosylhomocysteinase like 2)
- ALOX5AP (arachidonate 5-lipoxygenase activating protein)
- AOAH (acyloxyacyl hydrolase)
- AQP9 (aquaporin 9)
- ASB4 (ankyrin repeat and SOCS box containing 4)
- ASMT (acetylserotonin O-methyltransferase)
- ATP6V0E1 (ATPase H+ transporting V0 subunit e1)
- ATP9B (ATPase phospholipid transporting 9B)
- ATXN2 (ataxin 2)
- AURKA (aurora kinase A)
- B4GALT7 (beta-1,4-galactosyltransferase 7)
- BBIP1 (BBSome interacting protein 1)
- BZW1 (basic leucine zipper and W2 domains 1)
- CAPN1 (calpain 1)
- CD58 (CD58 molecule)
- CDC14B (cell division cycle 14B)
- CDC27 (cell division cycle 27)
- CDH19 (cadherin 19)
- CHN2 (chimerin 2)
- CTSE (cathepsin E)
- CYB5B (cytochrome b5 type B)
- CYP2A7 (cytochrome P450 family 2 subfamily A member 7)
- DCAF7 (DDB1 and CUL4 associated factor 7)
- DCAF8 (DDB1 and CUL4 associated factor 8)
- DGCR6L (DiGeorge syndrome critical region gene 6 like)
- DPF2 (double PHD fingers 2)
- DTL (denticleless E3 ubiquitin protein ligase adapter)
- EHBP1 (EH domain binding protein 1)
- ENPP1 (ectonucleotide pyrophosphatase/phosphodiesterase 1)
- FGA (fibrinogen alpha chain)
- FZD7 (frizzled class receptor 7)
- GFPT1 (glutamine--fructose-6-phosphate transaminase 1)
- GGTLC2 (gamma-glutamyltransferase light chain 2)
- GRM5 (glutamate metabotropic receptor 5)
- HLA-DOA (major histocompatibility complex, class II, DO alpha)
- HLA-DRA (major histocompatibility complex, class II, DR alpha)
- ITCH (itchy E3 ubiquitin protein ligase)
- ITGA1 (integrin subunit alpha 1)
- ITGA10 (integrin subunit alpha 10)
- ITPR1 (inositol 1,4,5-trisphosphate receptor type 1)
- KIF17 (kinesin family member 17)
- LDAH (lipid droplet associated hydrolase)
- LEPR (leptin receptor)
- MAPKAPK2 (MAPK activated protein kinase 2)
- NCK2 (NCK adaptor protein 2)
- NSUN7 (NOP2/Sun RNA methyltransferase family member 7)
- NUS1P3 (NUS1 pseudogene 3)
- PGAP4 (post-GPI attachment to proteins GalNAc transferase 4)
- PSMG1 (proteasome assembly chaperone 1)
- RAB11FIP2 (RAB11 family interacting protein 2)
- RADX (RPA1 related single stranded DNA binding protein, X-linked)
- RB1 (RB transcriptional corepressor 1)
- RECK (reversion inducing cysteine rich protein with kazal motifs)
- RLBP1 (retinaldehyde binding protein 1)
- SESN1 (sestrin 1)
- SKP1 (S-phase kinase associated protein 1)
- TLE6 (TLE family member 6, subcortical maternal complex member)
- TMEM161A (transmembrane protein 161A)
- TMEM230 (transmembrane protein 230)
- ZNF783 (zinc finger protein 783)
- ZNF813 (zinc finger protein 813)
- ZNHIT2 (zinc finger HIT-type containing 2)

Gene set: CPC006 NCIH596 6H-BRD-K56411643-10.0
